GSE149468 Fasting-2Hrs Mm Brainstem
Homo sapiens, Enrichr library Diabetes Perturbations GEO 2022

Study: GSE149468
Set type: genes differentially expressed in disease samples or models against controls
Resource: https://appyters.maayanlab.cloud/#/Gene_Expression_T2D_Signatures

Up-regulated or higher (167):
ACOT12, ACSBG2, AIRE, ALOX12B, ALPI, ANGPTL8, ANKRD61, APLNR, APOA1, APOA4, APOB, APOC2, ARHGAP40, ARL13A, ASB17, ASCL2, ASGR1, ASPM, ATP2A1, BDKRB1, BHMT2, BNIPL, C2CD4D, CACNG1, CARD11,
CARTPT, CCNB1, CD22, CDC50B, CDC6, CDHR5, CEACAM18, CELA3B, CFAP58, CFD, CGA, CILP2, CLDN19, CXCR5, CYP26C1, DAZL, DEPDC1B, DSP, DUSP2, DYRK4, ERICH4, ERP27, FABP2, FABP4, FAM178B,
FBP1, FBP2, FCGBP, FGF23, FKBP6, FLG, FOLR2, GCGR, GDF1, GDF6, GJD3, GNAT2, GPR132, GPR84, GPRC5D, GSX2, GUCA1A, GYS2, GZMA, HCAR2, HEATR9, HOXA7, HOXB9, HOXD8, IGFBPL1,
IL23A, IL4I1, IRF6, ISM2, KBTBD12, KISS1, KRT20, LILRA5, LIPK, LTB4R2, LY6K, MAEL, MARCO, MCOLN3, MEIOC, MGAM, MOGAT2, MPZ, MRGPRF, MS4A5, MUCL1, MYBPC3, MYH3, NANOG, NLRP5,
NME8, NMS, NNMT, NPC1L1, NPHS2, NRK, NUGGC, OSTN, P2RX2, PAX9, PBK, PDCL2, PGLYRP2, PILRA, PLA2G2F, PLA2G4F, POMC, PRR22, RLN3, RNF222, S100G, SACK1F, SAP25, SBK2, SERINC4,
SH2D4B, SLC12A3, SLC25A21, SLC28A1, SLC38A4, SLC5A2, SLC6A3, SMIM9, SMPX, SOHLH1, SP5, SPATA32, SPINK1, SPINK8, SPINT3, SPON2, SSMEM1, SYCE1, TAC4, TACR2, TBR1, TBX15, TBX21, TEX11, TEX36,
TFF3, TLX3, TMEM184A, TMIGD3, TMOD4, TMPRSS13, TNFRSF17, TNFRSF9, TRIB3, TROAP, TSKS, TSSK4, UTS2, VTCN1, VWDE, XRRA1, ZBED6

Down-regulated or lower (132):
AADAT, ABCA12, ABO, ACSM4, ADAM7, ADAMTS12, ADGB, ALB, ANKRD1, AQP5, AQP7, ARHGAP28, ARID3C, ARL9, ATP8B4, B4GALNT2, BHLHA15, BPIFA1, BPIFB3, BPIFB4, C6, CAMP, CCDC33, CCIN, CD247,
CD300LF, CDRT4, CLEC1B, CLNK, CLRN2, CNTD1, COLEC10, CSN2, CYP1A2, DERL3, DKK1, DNAH12, DTHD1, DYTN, EHF, EIF4EBP3, FBXO43, FGFR4, FOXB2, GABRR3, GFY, GKN1, GLTPD2, GNGT1, GPR20,
GPX6, GRAP2, GRHL2, HEPHL1, HNF1A, HSPA1B, IL5RA, ITIH4, KBTBD13, KCNH4, KCNMB3, KCNV2, KLHL10, KLK7, KLRK1, KRT35, LBX2, LCN2, LHX6, LIN28A, LIPG, LRRC36, LTF, LY6G6C, MCM10,
MMP8, MPO, MS4A4A, MSANTD1, MYBPH, NFE2, NHERF4, NLRC3, NPFFR2, OBP2A, OBP2B, OMP, OTOG, OTOP3, PIP, PKLR, PLIN4, PLSCR5, POU2F3, PPBP, PRDM13, PROP1, PSRC1, PTPN7, RIBC2,
RP1, RTP1, RTP2, S100A5, S100A9, SCGB1C1, SCGB2B2, SEC14L3, SERPINB5, SERPINC1, SIX1, SIX6, SLC14A2, SLC17A9, SLC35G3, SLC45A2, SNAI2, TCAP, TKTL2, TMEM233, TRIM15, TRIM69, UGT2A1, UMODL1, USP51,
VAX2, VMO1, WFDC12, ZBTB16, ZC3H12D, ZPBP2, ZSCAN5B
